Organism: Mus musculus (genes given as human orthologs)
Source: ChEA3 benchmark signatures
Content: genes that go down after a single transcription factor is knocked out, knocked down or overexpressed (GEO study)

Genes (219):
ACSF3, ACTA1, ACTA2, ACTC1, ACTG2, ACTN1, ACTN2, ACTN4, ADAM28, ADAM9, AMOTL2, ANKRD1, ANKRD23, ARHGEF39, ARL1, ARL3, ASAH1, ASB2, ATP2A2, BAG2, BHLHE40, BMF, BNIP3, BRI3, CAMK2G,
CASQ1, CASQ2, CAV3, CCL24, CCN1, CCN2, CCN4, CD200, CD248, CFL2, CHRNB4, CKM, CNN1, CNN2, COL1A1, COL4A1, COL5A2, COL6A2, CSRP1, CSRP2, CSRP3, CSTB, CYB5A, DDR1, DES,
DNALI1, DSTN, DUSP1, EFHD2, EGLN1, EGLN3, EGR1, EHD4, ELOF1, ERCC5, ERO1A, FABP5, FAM162A, FBXO16, FEZ2, FHL1, FHL2, FHL3, FKBP1A, FLNA, FLNB, FSTL1, G0S2, GADD45G, GASK1B,
HACD1, HBEGF, HCFC1R1, HES1, HK2, HMGCS1, HMX1, HNRNPA0, HSPB6, IGFBP2, ILK, INPP5A, ITGB1BP2, JPH2, KCTD9, KLC2, KRT18, KRT19, KRTAP5-1, KRTCAP2, LDB3, LIMS2, LMOD2, LOX, LOXL2,
LRP3, MAP2K1, MB, MCAM, METTL9, MGAT4D, MRPL23, MSN, MYADM, MYH6, MYH7, MYL2, MYL3, MYL4, MYL6, MYL7, MYL9, MYLK3, MYOM1, MYOM2, MYOZ2, NDRG2, NDRG4, NDUFA2, NDUFA5,
NDUFB6, NDUFC1, NDUFV2, NEAT1, NEXN, NPPA, NPPB, NR0B1, NR1D2, NR4A1, NRP1, NUP37, OAT, OBSCN, P4HA1, PDCL3, PDE6A, PDLIM5, PDLIM7, PDZK1, PGK1, PHLDA1, PICALM, PIGQ, PIP4K2C,
PKP2, PLOD2, PMPCB, POPDC1, POPDC2, POSTN, PPME1, PRMT8, RASL11B, RBP3, RBPMS2, RCAN1, REXO2, RHOQ, RNF217, ROMO1, RPL14, RPL3, RPL34, RPL35, RPL35A, SCG3, SCN5A, SEC61G, SERPINE1,
SERPINH1, SFTPD, SH3BGR, SH3BGRL, SHB, SLC16A1, SLC16A3, SLC2A1, SLC38A2, SLMAP, SMARCD3, SMPX, SNHG6, SNX17, SPCS3, SRF, SRL, SSR3, SVIL, SYNPO2L, TAGLN, TCAP, TGFB1I1, TGFB3, TGM2,
THBS1, TIMP1, TJP1, TMEM126A, TNNC1, TPI1, TPM1, TPM2, TPM4, TRPV6, TSR3, TUBA1A, TUBA4A, VAMP3, VEGFA, VPS11, XIRP1, ZC3H3, ZC3H6

Experiment: SRF MUT MOUSE GSE3181 CREEDSID GENE 851 DOWN
